# IGF1R CPC015 A549 24H:BRD-K47869605-001-18-9:10

Organism: Homo sapiens
Source: KEA3, L1000FWD kinase drug targets library
Content: genes that change under drugs that target the kinase (L1000)

Genes (486):
IGFBP2, CA12, AHNAK2, TIMP3, ANXA3, LYPD3, TXNDC9, FEZ2, FGG, TPST2, RAP1GAP, COL6A2, CAV1, SFRP4, CFTR, COL3A1, SPP1, WEE1, IL7R, OLFML2A, GPR171, C4BPA, COX5B, APOC1, ABCG2,
PIP4K2A, SLC47A1, CCND3, ID3, NCAM1, TM7SF2, EFEMP1, DDIT4, DUSP2, IL27RA, PON3, ST3GAL5, HLA-B, SLC2A10, KRT6A, SCAND1, CDH2, NELL2, KRT5, ASRGL1, UBE3C, RIMS3, PLAT, ABCC3, TOP2A,
TPM4, ID1, IGFBP3, HMGA1, ISG15, MTA1, MICU2, MMP11, PIGT, RND3, GMPR, KLK8, TM4SF1, HES1, CDK1, WNT5B, GPC3, CTSC, PLAC8, HGD, MZT2B, FRY, AMBP, DSG1, CDR2L,
RAB4A, FERMT1, CLSTN1, TPSB2, KPNA4, FGL1, PRSS3, IGFBP7, CDC42BPB, IRAK1, EIF1AY, S100A7, DTL, NFKBIB, ASAP2, ABCC6, HOMER3, LOXL2, SCG5, CHRDL1, GTF3A, TM4SF4, PTPRC, STAT1, TYRP1,
P4HTM, PCDH7, ACTA2, HSPA13, FLNB, CALML5, HACD3, IFIT1, KLK7, JMJD6, DUSP7, ACAT1, CCN1, SCPEP1, APOH, CHI3L2, ALDH1A1, JAM3, TUSC3, UGT2A3, KLK11, ASPH, MAP2K6, ACOT9, SNRPE,
APOD, MOAP1, GLRX, NEDD9, SGK1, C3, FMO5, CALD1, SERPINE1, WSB2, ADGRG2, TUBB2A, DKC1, CHI3L1, TPM1, AKAP7, AKR1C3, SLPI, MAN1A1, RAD9A, KIF14, AKR1B1, ROBO1, NFIB, SSPN,
CANT1, LRRC17, GRB10, CDKN2C, ACTN4, HEY1, BEX3, ABCB6, NXN, SPEN, SPINT2, ANKRD27, DLD, CAVIN1, LRRFIP1, CEACAM6, TNFRSF11B, GPSM2, FSTL1, EREG, SEL1L3, SERPINA1, ABHD4, KCNJ16, ALCAM,
AURKA, ZNF185, UCP2, ATP6V0E2, GLS, MLLT11, PCSK1N, SMC1A, CEACAM5, CLC, CSGALNACT1, CEP170, EPHB2, FXYD5, TPSAB1, CAMK2N1, FAM171A1, TMEFF1, KPNB1, CADM1, FNBP1, KLRK1, CLU, IDH1, S100A12,
DNAJC12, CFI, ESR1, NET1, MT3, NBL1, FCER1A, CDC42, CCL19, SYT1, STK26, MAP4, MCTP1, SALL1, BAMBI, TMEM126B, TRIM22, DNASE1L3, SIPA1L3, EPHA2, BICD2, FN1, LDLR, SLC26A2, TGFBI,
MYO5A, APOC2, PRF1, PPP2CB, C5, H2BC4, MAP7D1, HPGD, PLIN2, MSX1, MEAK7, CD9, RNF114, AKR1B10, PMP22, CRABP2, ID4, LGALS3BP, GAS6, CRISPLD2, CBX1, ATRX, F2RL1, GOLGA8B, S100A11,
ATP1B1, PPP3CA, MYBL1, SEMA3C, NRCAM, IFRD2, UBE2A, DVL1, GULP1, BACH1, DDX10, WNT5A, RIOX2, GATM, PON2, IFITM3, SULF1, TLE1, MAP4K4, PSAT1, IFNGR1, CXCR4, TNFRSF12A, IGHM, PGM1,
ECHDC2, RASGRP1, RELB, B4GALT5, FLRT2, PDGFRL, ALOX5, BMAL2, JCHAIN, CELF2, TCEAL9, PHLDA1, CDKN1C, CES1, CDH19, NAMPT, MTUS1, CITED1, EPB41L2, PLXNA1, LCN2, HLA-F, H2BC12, NPY1R, FOSL1,
AGT, RNF128, MICB, COCH, IGFBP5, SLC30A1, NMB, WWTR1, JPT2, TSPAN13, WFDC2, PEBP1, PIP, MGP, KRT15, CDA, EMP3, HSPA2, PDE8B, TXNL4B, DNAJB9, SLC16A4, PDZK1, LAMC2, OLFML3,
ELOVL2, H1-2, MYH10, TMED2, CXCL10, TSKU, PECR, ANK3, LY6D, SPRY1, HTR2B, GAS2L1, GPRC5A, TRAF3, CHAC1, ENPEP, FLT1, PTS, PPP1R13L, KRT17, ZYX, FOXJ3, LRRC59, UBQLN2, PDGFD,
CIRBP, TSPAN4, AHCY, HMOX1, PPP1R3C, ZMYM2, MICAL2, SAP18, BEX1, CTSB, KRT1, CA2, TMED10, AKR1C1, NEFL, KRT16, SYNM, BMI1, FGA, SFN, PTX3, PDCD4, DBI, YWHAZ, MMP10,
EFNA1, CLCA2, CRIM1, FGB, H2BC12L, RUFY3, CORO1A, TBC1D31, GLUL, SPRR2B, UBR7, SH3BP4, UTP14A, RHOBTB3, CSF2RB, IKZF1, NDUFB5, HLA-C, MGLL, LSS, SMAD3, PRDX2, KLK6, SLC25A37, ITGA3,
KLK10, S100A9, GPRASP1, CEP57, MT1M, KRT6B, NR4A2, CRIP1, EFNB2, OLFM4, SPRR1B, TMEM47, ASCL1, UCHL1, AUTS2, BTG2, BTG1, CRCT1, EML4, CYB5A, ALDH3A1, MMP3, CCL18, KLF4, NID1,
SACM1L, MAOB, KLF6, TSPYL5, KCNE4, HLA-G, RNASE4, PLCB4, CRISP3, AXL, HSPA1A, TCF3, UBE2C, KRT14, CP, S100A2, SCG2, PAK4, SLC4A4, JUP, GPX2, ZWINT, SERPINB1, HOPX, SPRR1A,
PLBD1, PCLAF, PIK3CD, MTSS1, CLEC2B, HHEX, RFNG, MINK1, KIF20A, ACKR1, TPD52L1, PEA15, OSBPL3, SNAP25, ITIH2, AKR1C2, MDK, TESC, TAGLN2, FLRT3, GSTA1, SRPX, CAV2, FCGBP, GBE1,
TST, EXOSC4, NUP62, NPY, TFF3, HGS, PPL, UGT2B28, SLC7A1, HLA-DQA1, MAPK13
